Il10 KO mouse GSE25095 sample 1537
Mus musculus, Enrichr library Gene Perturbations from GEO

Study: GSE25095
Set type: genes differentially expressed after knockdown, knockout, mutation or overexpression of the named gene
Resource: http://www.ncbi.nlm.nih.gov/geo/

Up-regulated or higher (278):
Plxna1, Ckm, Fgfr3, Ezh1, Zfpl1, Ahsa1, Plxna2, Adam15, Mob2, Prkar2a, Eif4g1, Podxl, Ccnd3, Tbx21, 6820431F20Rik, Sec14l1, Hspe1, Ckmt2, Golph3l, Id3, Klf3, Zfp7, Prf1, Reg3g, Pfkp,
Rai14, Stom, Grb7, Smad3, Adamtsl5, Tom1l2, Isyna1, Hsph1, P4ha2, Dusp7, Fabp3, Got1, Sh3tc1, Rasal3, Nos3, Bpifb1, Smpx, Ackr2, Ppp1r3c, Acaca, Xpo4, Ctse, Nnt, Cldn3, S100a9,
Nt5e, Muc5b, Pnoc, Sdcbp2, Nnat, Il2rb, Mbd3, Il1rl2, Cox7a1, Dohh, Epas1, Steap3, Csrp3, H2ac25, Gale, Ddi2, Hspa12b, Mgat3, St3gal1, Dnm3, Dgcr8, 2900097C17RIK, Dbp, Pam, Klra3,
Ndrg1, Tff2, Por, Banp, Hcar2, Pira1, Tax1bp3, Cyp2a5, Atp11a, Tfec, Pcp4l1, Trabd, Ubr2, Lfng, Taf12, Prss8, Sh2b3, Hspb8, Ncr1, Nppa, Scd2, Clec1b, LOC100045796, Bhlhe40, Myh6,
2610005L07Rik, Creld2, Hamp, Tnnt2, Ccl5, Dll1, Cox8b, Pln, Lrp6, Sox18, Kdm5a, Kif13a, Rrp7a, Ptprg, Mrps6, Myl1, Thbs1, Chac1, S1pr3, Klrk1, Osr1, Hsp90ab1, Actc1, Rab4a, Dgcr2,
Ptov1, Stip1, Nr1d1, Casq2, Met, Rab5b, Gm3579, Prdm1, Ednrb, Nsd1, Ehd1, Elf3, Rasip1, Axin2, Foxj1, Nkd1, Hspb1, Zbtb16, Sec14l2, Arhgap8, Mb, Itgb6, Washc4, Tbx1, Ass1,
Scn5a, Mtmr3, Carhsp1, Nkx2-1, Ctsw, Snai1, Tnni3, Hspa1b, Mme, Ube2g2, Hspa4l, Cfap91, Slc6a2, Klra8, Herpud1, Hes1, Myl4, Tef, Chad, Gzma, Rnf144a, Klrc3, Tgoln2, Ckmt1, Npr3,
Wfdc1, Slc23a2, Foxf1, Il10, Sln, Manf, Numb, Hsp90aa1, Dnaja4, Sema3c, Sel1l, Syt7, Hspa1a, Il1b, Tgfbr3, Zfpm1, Ubfd1, Bpifa1, Ctdsp2, Clec4d, Csf3r, Gabrp, Ier5, Junb, Myoz2,
Ndst1, Fkbp5, Ahsa2, Ern2, Mfng, Sec24b, Pcdh12, Tcap, Clcn6, Rab17, Efna1, Nkg7, Abhd2, Chordc1, Gosr2, Cfd, Myl3, Irs2, Hyal2, H3c14, Pde4dip, Ate1, Jag2, Sox7, Actn2,
Scgb3a1, Matn4, Wfdc12, Max, Cxcl16, Farsa, Gpam, Rnf186, Pgam2, Hdlbp, Gja4, Htr2b, Trim35, Gal3st1, Ncoa2, Myl7, Glp1r, Tgoln1, Mtmr4, Pdlim5, Kremen1, Epb41l4a, Tollip, Efcab7, M1ap,
Nebl, Smad6, Hrc, Aoc1, Tmem106b, Dnaja1, Srgap2, Egr1, Magi3, Ddit3, Twsg1, Adipoq, Sco2, Gpr146, P4ha1, Dcbld2, Gm2223, Mvd, Ctr9, Os9, Ca3, Nr1d2, Cnn1, Dgat2, Chia1,
Ykt6, Wdfy1, Prelp

Down-regulated or lower (322):
2010204K13Rik, 2700079J08Rik, Aass, Abcb1a, Abcg2, Abi3bp, Acaa1b, Aco1, Adamts15, Adamts5, Adamts1, Adgre4, Adrb2, Ahsp, Aif1, Ajuba, Akna, Amph, Angpt2, Angptl4, Antxr2, Apoc2, Arap2, Areg, Arhgap21, Arhgap4,
Asgr1, Aspn, Atad2b, B3galnt1, Bach2, Baz2b, BC003331, Bcap29, Bex1, Bex2, Birc5, Blk, Blnk, Bltp1, Bmx, Btg2, Btk, Camp, Casp8ap2, Ccar2, Ccdc88a, Ccl19, Ccn2, Ccn4, Ccn5,
Ccnj, Ccr7, Cd19, Cd38, Cd59a, Cd72, Cd79a, Cdh11, Cdh2, Cebpd, Ces1g, Ch25h, Chac2, Chd6, Chd7, Chi3l1, Chst2, Churc1, Cibar1, Cirbp, Clec2d, Clmp, Cnr2, Cntln, Col3a1,
Col8a1, Cpxm1, Cracr2b, Cxcr4, Cxcr5, Cyb5d1, Cyp1a1, Cyrib, D030029J20Rik, D430019H16Rik, Dbt, Ddhd2, Dhrs11, Dnajc12, Dnase2a, Dph6, DXErtd242e, Dync1li1, Ear1, Eea1, Eif2s3y, Ell2, Eml3, Entpd4, Erdr1x,
Errfi1, Esf1, Esm1, Etfbkmt, Extl2, F13a1, Fam117b, Fam13c, Fcer2a, Frg1, Gask1b, Gata3, Gbp3, Gbp6, Gbp7, Gdf10, Gem, Gemin2, Ggcx, Gimap7, Glcci1, Gli2, Gm8615, Gria1, Gsta2,
Gypa, H2-DMb2, H2-Oa, Haus2, Haus3, Heph, Hmgn5, Hnrnpd, Hycc2, Ifi209, Ifi211, Ifi44, Ifih1, Ifitm6, Igkv15-103, Igkv6-23, Igkv8-30, Iigp1, Ikbip, Il15, Irag2, Irx1, Jmjd1c, Kcne4, Kdelr1,
Klf2, Klf4, Klhl13, Ktn1, Larp7, Lgalsl, Limd1, LOC100505087, LOC433053, Lpar3, Lrp4, Lrrc40, Ltbp2, Ly6d, Ly86, Mansc1, Map2k6, Map3k8, Mcm4, Mcm6, Mef2c, Meis1, Meis2, Meox2, Mettl22,
Mki67, Mndal, Ms4a1, Ms4a4c, Ms4a4d, Msantd2, Msh6, Mt2, Mterf3, Mtif2, Mtm1, N4bp2l1, Naip5, Ncapg2, Ncf4, Neo1, Nfkbie, Ngp, Nhsl1, Nipbl, Npas2, Nqo1, Nr4a1, Nrep, Ofd1,
Omd, Pacrgl, Parp4, Pdcd4, Pdk4, Peg3, Per1, Phkb, Phyhd1, Pigh, Plscr2, Plxdc1, Pnrc2, Pof1b, Pou2af1, Prkcb, Prkdc, Prkg2, Ptprd, Ptprr, Rad1, Ramp1, Rbm28, Rbm7, Rcsd1,
Rell1, Rhob, Ripor2, Rlf, Rnasel, Rnpc3, Rpap2, Rraga, Rsad2, Rsbn1, Runx1t1, S100pbp, Samsn1, Satb1, Sbk1, Sdc4, Septin10, Serpina3g, Serpine1, Serpine2, Sesn1, Sfmbt2, Sfrp2, Shfl, Shprh,
Sik1, Slc22a3, Slc25a23, Slc25a37, Slc27a3, Slc4a1, Slc4a7, Slc7a10, Slco5a1, Smc2, Snca, Snhg11, Spib, Src, St8sia4, Stard6, Stk25, Sytl2, Taf9-ps, Tasor2, Tbc1d24, Tbce, Tcf19, Tcf4, Tex15,
Thoc2, Tiam1, Tipin, Tlcd4, Tlr1, Tmed5, Tmem119, Tmem131l, Tmem250, Tmem71, Tnfrsf13b, Tnfrsf13c, Trim59, Trip11, Trmt10c, Tstd2, Ttpa, Ube2r2, Ubr3, Upf2, Upf3b, Usp25, Vipr2, Vopp1, Wnt2,
Wsb1, Ylpm1, Yme1l1, Zbtb11os1, Zeb2, Zfhx3, Zfp160, Zfp280c, Zfp395, Zfp423, Zfp521, Zfp654, Zfp758, Zfp932, Zfp942, Zfp948, Zfp960, Zfp991, Zmynd8, Zswim6, Zyg11b
